Organism: Homo sapiens
Source: Harmonizome dataset LINCS L1000 CMAP Signatures of Differentially Expressed Genes for Small Molecules
Set type: small molecule perturbation
Association: gene-small molecule associations by differential expression of gene following small molecule perturbation
Measurement: gene expression by L1000 assay

Increased expression (213):
SLC37A4, STON1, TCAF1, GNB5, CYP1B1, EDN1, MN1, IFRD2, PALMD, CHI3L1, CD9, ELN, ADAM10, AMIGO2, MAGED1, OLFM1, FOXN3, DDX3Y, GADD45B, MYO5C, CAMK2N1, KLF10, COMP, SERPINA3, AREG,
LIMK2, RTN1, FRY, GLUL, ACTA1, NIBAN1, PDE4B, ABHD4, EFEMP1, YME1L1, EIF1AY, KCNS3, SFRP4, ANP32B, KRT19, MTSS1, ZNF331, COL10A1, NR1H3, SULF1, RPS27L, CDK19, GPC3, C1orf115, RUNX1T1,
GDF15, CMAHP, HSD17B2, ACTA2, DPYD, SLC25A6, KDM5D, NOX4, MMP9, IFI27, EZR, CDKN2C, KRT14, H4C3, SYNE2, KRT18, GSN, WEE1, ZNF91, TNFSF10, COL5A2, CDKN1A, SWAP70, DMD, CCNG2,
ALDH1A3, TPM2, VNN1, ETV1, TFPI2, CD55, DPYSL2, PDLIM5, LIMS1, GNPTAB, PROM1, ARID5B, MAPK13, NELL2, ECM1, TIMP3, ITGB5, 1060P11.3, HEY1, HNMT, PLSCR4, DUSP1, PSIP1, CTSK, RPS6KA5,
HDAC6, AMOTL2, TMEFF1, POSTN, HSD17B11, CEACAM5, ANO1, RBM6, LIG1, RNASE4, NPTX2, PNKP, IQGAP1, TFAP2B, THBS1, JADE2, KANK2, MB, PALLD, TNS1, WDTC1, C2CD5, DKK1, CCL18, TXNIP,
APOE, H1-10, COL8A2, LHX2, HES1, SPINK1, ATP2A2, FBLN1, ADGRG6, TMSB15A, TCF4, EIF2S3, TGIF1, HCAR3, AKR1C1, GABRP, AKR1C2, GNLY, SHC1, IFI16, PLPP2, VAV3, ROBO1, CYP4B1, S100A8,
SERPINA1, VCAN, NXN, BGN, HSD11B1, DAPK1, MEIS2, PIK3IP1, MARCKSL1, MT1E, CD99, LXN, CAMLG, CLDN8, KAT6A, HOPX, MMP11, BCL6, ADO, F2R, CRIM1, JUP, CYTH1, NOTCH1, NFIB,
DSP, ANGPT1, SAT1, HOXA5, DEPP1, MXRA7, SLC11A2, AKR1C3, GALNT6, A2M, ASPN, ATP9A, IRS2, HLA-DPA1, MAFF, INSR, INHBA, MACF1, LOC100272216, COQ8A, MFAP2, RNF128, NID1, ZNF423, VDAC1,
YBX3, XIST, TSPAN13, ZBTB18, HPGD, GREM1, PLXND1, PPBP, SOX4, ITGBL1, H1-0, THBS4, CEACAM6

Decreased expression (219):
ACSL1, ADAMTS1, AGT, AK4, AKR7A2, AKR7A3, ALDOA, ALDOC, ALOX5AP, AMMECR1, APOA1, APOA2, ASRGL1, BASP1, BCHE, BIK, BNIP3, C7, CA2, CADM1, CALB1, CAST, CBS, CCDC86, CCND1,
CCND2, CD163, CD24, CD320, CD47, CD58, CDKN2A, CEACAM7, CEMIP, CEP15, CFD, CHST15, CKB, CLU, COL9A3, CPA3, CPVL, CREB1, CRYAB, CTSC, CX3CR1, CXCL1, CXCL12, CXCL14, CXCL6,
CXCL8, CYP51A1, CYTL1, DBI, DDIT4, DEFB1, DEPTOR, DHCR24, DHCR7, DLK1, DMTF1, EIF5, ENO1, EPHA3, FABP5, FADS2, FAH, FAM107A, FAM162A, FASN, FCER1A, FCGBP, FGF13, FGFR2, FKBP4,
GADD45A, GARS1, GPD1L, GPI, GPM6B, GPX3, GRB7, GSPT1, GSTM3, GUCY1A1, H2AC6, HBD, HIGD1A, HILPDA, HK1, HK2, HMGCS1, HMOX1, IDI1, IFRD1, IGFBP2, IGFBP3, IGFBP4, IGKC, INSIG1,
ISG15, JCHAIN, JMJD6, KRT4, KRT6A, L1CAM, LAPTM4B, LCN2, LOC100505650, LRIG1, LRRC17, LSS, LTF, MAL, MATN2, ME1, MFAP4, MMP12, MMP7, MSMO1, NAT1, NAV3, NDRG1, NEBL, NFIL3,
NID2, NR3C1, NRIP1, NTRK2, NUP58, OAT, ODC1, OLFM4, OPN3, P4HA1, PAK1IP1, PAPSS2, PAX8, PCDH9, PCOLCE2, PCP4, PDGFRA, PDK3, PEA15, PFKP, PGAM1, PGK1, PGM1, PHLDA2, PI3,
PKM, PLAT, PLPP3, PNP, PPIC, PPIF, PPP1R3C, PRDX4, PRPF4, PRSS2, PSAT1, PSMB8, PSME2, PSMG1, PTDSS1, PTGDS, PTGS1, QPRT, RDH11, RHOBTB3, RND3, RPL37A, RPS4Y1, RRAGD, RRP12,
S100A9, S100B, SC5D, SCARB1, SCD, SCML1, SCRG1, SERPINE2, SFRP1, SLC12A2, SLC16A3, SLC2A1, SLC2A5, SLPI, SOD2, SPAG4, SPR, SRGN, SRPX, STC1, STC2, STEAP1, SUB1, TAGLN2, TCF21,
TCTN1, TFRC, TIMM8B, TM4SF1, TMED5, TNC, TNFAIP2, TOMM34, TOR1A, TXNDC9, UCHL1, UXS1, VCAM1, YAP1, YARS1, YWHAE, ZBED2, ZMYM2, ZNF274

Gene set: BRD-K02708799_GSK-1059615_HA1E_24_h_0.37_um
